Organism: Homo sapiens
Source: Harmonizome dataset NIBR DRUG-seq U2OS MoA Box Gene Expression Profiles
Set type: drug perturbation
Association: gene-drug perturbation associations by differential expression of gene following drug perturbation
Measurement: gene expression by RNA-seq

Increased expression (9):
SERP1, RPL31, MMADHC, FKBP1A, PPDPF, CDC20, UCK2, SF3B6, PRDX2

Gene list: AC-95-MU00_0.1uM
Dose=0.1uM, Ranolazine, Sodium Channel Blockers targeting SCN5A, SCN9A (Novartis, 56959)
Link: https://pubchem.ncbi.nlm.nih.gov/compound/56959
